Silenced gene: TREX1
Species: Homo sapiens
Database: CM4AI KOLF21J CRISPRi Gene Perturbation Atlas, Harmonizome

Up-regulated genes (27):
- PTGER3 (prostaglandin E receptor 3)
- KCNK9 (potassium two pore domain channel subfamily K member 9)
- OR5V1 (olfactory receptor family 5 subfamily V member 1)
- TEX48 (testis expressed 48)
- ANP32B (acidic nuclear phosphoprotein 32 family member B)
- CHRFAM7A (CHRNA7 (exons 5-10) and FAM7A (exons A-E) fusion)
- CLIP1 (CAP-Gly domain containing linker protein 1)
- H2BC1 (H2B clustered histone 1)
- TPRX1 (tetrapeptide repeat homeobox 1)
- BHLHE40 (basic helix-loop-helix family member e40)
- ANKRD63 (ankyrin repeat domain 63)
- CFAP97 (cilia and flagella associated protein 97)
- BPIFC (BPI fold containing family C)
- MAST2 (microtubule associated serine/threonine kinase 2)
- GCSAM (germinal center associated signaling and motility)
- CLEC9A (C-type lectin domain containing 9A)
- FIBIN (fin bud initiation factor homolog)
- LRP4 (LDL receptor related protein 4)
- PDZRN4 (PDZ domain containing ring finger 4)
- ANXA6 (annexin A6)
- IP6K3 (inositol hexakisphosphate kinase 3)
- NYAP2 (neuronal tyrosine-phosphorylated phosphoinositide-3-kinase adaptor 2)
- KLHDC7B (kelch domain containing 7B)
- SP6 (Sp6 transcription factor)
- EPHA5 (EPH receptor A5)
- FAM161B (FAM161 centrosomal protein B)
- FBLN7 (fibulin 7)
